Organism: Homo sapiens
Source: Enrichr library LINCS L1000 Chem Pert
Set type: genes differentially expressed after treatment with a drug or compound
Resource: https://clue.io/

Up-regulated or higher (33):
- ERAP2 (endoplasmic reticulum aminopeptidase 2)
- PLS3 (plastin 3)
- KCNJ16 (potassium inwardly rectifying channel subfamily J member 16)
- OVGP1 (oviductal glycoprotein 1)
- NPR3 (natriuretic peptide receptor 3)
- RBPMS (RNA binding protein, mRNA processing factor)
- LIMS1 (LIM zinc finger domain containing 1)
- LXN (latexin)
- NTRK2 (neurotrophic receptor tyrosine kinase 2)
- PLS1 (plastin 1)
- ADD3 (adducin 3)
- BTK (Bruton tyrosine kinase)
- FMO2 (flavin containing dimethylaniline monoxygenase 2)
- PAWR (pro-apoptotic WT1 regulator)
- NTS (neurotensin)
- ITM2A (integral membrane protein 2A)
- GPRC5B (G protein-coupled receptor class C group 5 member B)
- RARRES1 (retinoic acid receptor responder 1)
- SPARC (secreted protein acidic and cysteine rich)
- ZNF586 (zinc finger protein 586)
- CXCL5 (C-X-C motif chemokine ligand 5)
- PLCB4 (phospholipase C beta 4)
- FHL1 (four and a half LIM domains 1)
- HOXC6 (homeobox C6)
- TPST2 (tyrosylprotein sulfotransferase 2)
- ID4 (inhibitor of DNA binding 4)
- TMEM47 (transmembrane protein 47)
- OCA2 (OCA2 melanosomal transmembrane protein)
- CRYAB (crystallin alpha B)
- CILP (cartilage intermediate layer protein)
- DEPTOR (DEP domain containing MTOR interacting protein)
- VCAN (versican)
- IKBKE (inhibitor of nuclear factor kappa B kinase subunit epsilon)

Down-regulated or lower (65):
- CA2 (carbonic anhydrase 2)
- CCNE2 (cyclin E2)
- CCNF (cyclin F)
- CDC42EP4 (CDC42 effector protein 4)
- CEBPB (CCAAT enhancer binding protein beta)
- CEBPD (CCAAT enhancer binding protein delta)
- CRYBG1 (crystallin beta-gamma domain containing 1)
- DDIT4 (DNA damage inducible transcript 4)
- DENND1B (DENN domain containing 1B)
- DNAJB1 (DnaJ heat shock protein family (Hsp40) member B1)
- DUSP1 (dual specificity phosphatase 1)
- DUSP4 (dual specificity phosphatase 4)
- DUSP6 (dual specificity phosphatase 6)
- EIF5 (eukaryotic translation initiation factor 5)
- FOSL1 (FOS like 1, AP-1 transcription factor subunit)
- HBEGF (heparin binding EGF like growth factor)
- HES1 (hes family bHLH transcription factor 1)
- HMGA2 (high mobility group AT-hook 2)
- HOMER3 (homer scaffold protein 3)
- HOXA10 (homeobox A10)
- HOXA5 (homeobox A5)
- HOXB7 (homeobox B7)
- HSPA6 (heat shock protein family A (Hsp70) member 6)
- HSPA8 (heat shock protein family A (Hsp70) member 8)
- ID1 (inhibitor of DNA binding 1)
- IER2 (immediate early response 2)
- IER3 (immediate early response 3)
- IER5 (immediate early response 5)
- JUNB (JunB proto-oncogene, AP-1 transcription factor subunit)
- LDLR (low density lipoprotein receptor)
- LGALS1 (galectin 1)
- MCL1 (MCL1 apoptosis regulator, BCL2 family member)
- MDK (midkine)
- MED17 (mediator complex subunit 17)
- MTF2 (metal response element binding transcription factor 2)
- MYBL1 (MYB proto-oncogene like 1)
- MYC (MYC proto-oncogene, bHLH transcription factor)
- N4BP2L2 (NEDD4 binding protein 2 like 2)
- NET1 (neuroepithelial cell transforming 1)
- NFIL3 (nuclear factor, interleukin 3 regulated)
- NFKBIA (NFKB inhibitor alpha)
- NIBAN1 (niban apoptosis regulator 1)
- NR4A2 (nuclear receptor subfamily 4 group A member 2)
- NR4A3 (nuclear receptor subfamily 4 group A member 3)
- PCDH9 (protocadherin 9)
- PHLDA1 (pleckstrin homology like domain family A member 1)
- PHLDA2 (pleckstrin homology like domain family A member 2)
- PLK2 (polo like kinase 2)
- RGS2 (regulator of G protein signaling 2)
- RYBP (RING1 and YY1 binding protein)
- SECISBP2L (SECIS binding protein 2 like)
- SERPINH1 (serpin family H member 1)
- SLC16A3 (solute carrier family 16 member 3)
- SMAD7 (SMAD family member 7)
- SPRY4 (sprouty RTK signaling antagonist 4)
- TFAP2A (transcription factor AP-2 alpha)
- TGFBR3 (transforming growth factor beta receptor 3)
- TIPARP (TCDD inducible poly(ADP-ribose) polymerase)
- TLE1 (TLE family member 1, transcriptional corepressor)
- TRA2A (transformer 2 alpha homolog)
- TRIM2 (tripartite motif containing 2)
- TSC22D2 (TSC22 domain family member 2)
- TSKU (tsukushi, small leucine rich proteoglycan)
- VEGFA (vascular endothelial growth factor A)
- ZFP36L2 (ZFP36 like 2 zinc finger CCCH-type)

Gene list: LJP005 MCF10A 3H-mitoxantrone-10
